Gene list: CPC008 PC3 24H-vu0418934-2-10.0
Species: Homo sapiens
Database: Enrichr library LINCS L1000 Chem Pert
Set type: genes differentially expressed after treatment with a drug or compound
Resource: https://clue.io/

Up-regulated or higher (70):
- ARHGAP22 (Rho GTPase activating protein 22)
- KIF5C (kinesin family member 5C)
- ITIH4 (inter-alpha-trypsin inhibitor heavy chain 4)
- IVNS1ABP (influenza virus NS1A binding protein)
- FAIM (Fas apoptotic inhibitory molecule)
- TANC2 (tetratricopeptide repeat, ankyrin repeat and coiled-coil containing 2)
- ALPG (alkaline phosphatase, germ cell)
- AK2 (adenylate kinase 2)
- CEP72 (centrosomal protein 72)
- MPIG6B (megakaryocyte and platelet inhibitory receptor G6b)
- PTK2B (protein tyrosine kinase 2 beta)
- PTPRO (protein tyrosine phosphatase receptor type O)
- APEH (acylaminoacyl-peptide hydrolase)
- MVB12B (multivesicular body subunit 12B)
- TAF4 (TATA-box binding protein associated factor 4)
- ITSN1 (intersectin 1)
- TCP11L1 (t-complex 11 like 1)
- ATP11A (ATPase phospholipid transporting 11A)
- FAM149B1 (family with sequence similarity 149 member B1)
- PAX4 (paired box 4)
- ADCYAP1 (adenylate cyclase activating polypeptide 1)
- EPAS1 (endothelial PAS domain protein 1)
- TCF20 (transcription factor 20)
- IL17RC (interleukin 17 receptor C)
- EIF1AX (eukaryotic translation initiation factor 1A X-linked)
- POU3F2 (POU class 3 homeobox 2)
- DPM2 (dolichyl-phosphate mannosyltransferase subunit 2, regulatory)
- PLCE1 (phospholipase C epsilon 1)
- UCP3 (uncoupling protein 3)
- NOX4 (NADPH oxidase 4)
- TRAPPC3 (trafficking protein particle complex subunit 3)
- EPS8 (EGFR pathway substrate 8, signaling adaptor)
- AKT1 (AKT serine/threonine kinase 1)
- PPP6R1 (protein phosphatase 6 regulatory subunit 1)
- WSB1 (WD repeat and SOCS box containing 1)
- ABCA4 (ATP binding cassette subfamily A member 4)
- TLCD3A (TLC domain containing 3A)
- SNCA (synuclein alpha)
- CD40 (CD40 molecule)
- DCAF11 (DDB1 and CUL4 associated factor 11)
- PSMB8 (proteasome 20S subunit beta 8)
- NRP2 (neuropilin 2)
- CDKN2D (cyclin dependent kinase inhibitor 2D)
- APOE (apolipoprotein E)
- CFH (complement factor H)
- BAP1 (BRCA1 associated deubiquitinase 1)
- HRC (histidine rich calcium binding protein)
- FOXF1 (forkhead box F1)
- ARIH2 (ariadne RBR E3 ubiquitin protein ligase 2)
- CORO1A (coronin 1A)
- NFATC3 (nuclear factor of activated T cells 3)
- CTRB2 (chymotrypsinogen B2)
- ASMTL (acetylserotonin O-methyltransferase like)
- GRK6 (G protein-coupled receptor kinase 6)
- BEX4 (brain expressed X-linked 4)
- NPR2 (natriuretic peptide receptor 2)
- VWA7 (von Willebrand factor A domain containing 7)
- EFCAB11 (EF-hand calcium binding domain 11)
- ARHGAP19 (Rho GTPase activating protein 19)
- CPA2 (carboxypeptidase A2)
- CLN5 (CLN5 lysosomal BMP synthase)
- KDM4A (lysine demethylase 4A)
- CLEC16A (C-type lectin domain containing 16A)
- HLF (HLF transcription factor, PAR bZIP family member)
- GAA (alpha glucosidase)
- GNAI3 (G protein subunit alpha i3)
- ASIC2 (acid sensing ion channel subunit 2)
- JPT2 (Jupiter microtubule associated homolog 2)
- PPIL2 (peptidylprolyl isomerase like 2)
- ARHGEF3 (Rho guanine nucleotide exchange factor 3)

Down-regulated or lower (64):
STAT5B, CD84, SCP2, PPAN, ATG2B, FBXO11, PAICS, ATP6V1D, AURKA, BMP1, SIRAL2, PIN1, DICER1, FXYD6, FBP2, GMIP, CRB1, MTCL1, FAM120A, HIKESHI, BTN3A1, CMPK1, CLIC4, CPOX, TMEM242,
CR2, FLNB, BTBD7, HNRNPH2, ALAD, NIPSNAP1, CD86, PAFAH1B3, CALHM2, DSP, EIF1AX, GFI1B, TIMELESS, NRIP1, LYRM1, CENPC, CPNE3, KNL1, CER1, GNA12, MAPKAPK2, GP1BA, OXCT1, DEGS1, IKBKB,
EVA1B, TIMM17B, COG7, FOXG1, ATP7A, ASAP3, ZNF862, NPC1, ALDOA, EML3, FAM117A, ASB1, KYAT3, DAXX
